Gene set: CPC014 A549 6H-BRD-A20697603-10.0
Species: Homo sapiens
Database: Enrichr library LINCS L1000 Chem Pert
Set type: genes differentially expressed after treatment with a drug or compound
Resource: https://clue.io/

Up-regulated or higher (76):
HIGD1B, CBLL1, ADH5, DGAT1, MNAT1, ITGA7, NAP1L1, ITSN2, NAXD, HADHA, FRMPD1, MAIP1, ERG28, CTAGE11P, KCNH6, NOLC1, TRIM13, APMAP, AAK1, EPHA3, CADM4, STK10, DSG2, PREPL, CAPN10,
ITGA8, C5, SOX11, ITGA4, GNAI3, CA12, EP400, IDUA, FGA, NPRL3, AK2, DNAI2, ARHGAP28, MELK, NRP2, HIGD2A, FUBP1, ATP9A, ADGRE5, ABL1, RETREG2, KERA, APLNR, PID1, CDK10,
ITGB2, ADAP1, AGL, RTN3, ADCY9, SUB1, AMZ2, ALMS1, CFAP45, PTK2B, INO80B, ATG5, PKP3, CAPZA2, CHRNA3, HLTF, HEBP1, PLEKHH3, NOTCH1, BAP1, CCHCR1, CCDC91, MAP4K5, IFI44L, DICER1,
HLF

Down-regulated or lower (42):
SH3BP5 ZNF862 AQP1 MTCL1 GTF2A1 GMPR2 RBMS1 AURKA XBP1 CLPP UBR5 AKT1 IGFBP1 BMAL1 GABRR2 ARHGAP25 PPAN IGFBP2 CDKN2D ZNF83 ASF1B EHD1 KIAA0319L DDR1 MLX
PDIA6 CLDN7 FAM153A ARHGEF17 LINC01565 OXCT1 ATP5PD CXXC1 ASS1 GATA3 ASAP2 LMX1B FAM149B1 BTN3A1 ETV5 IL1B NRAS
